Organism: Homo sapiens
Source: KEA3, L1000FWD kinase drug targets library
Content: genes that change under drugs that target the kinase (L1000)

Genes (408):
AARS1, ABHD4, ABHD6, ABLIM1, ACBD3, ACOX2, ACP3, ACTG2, ADAM12, ADAMTS1, ADD3, ADGRL2, ADH1B, AK1, ALDH1A2, ALDH3A2, AMACR, ANGPT1, ANO1, ANXA7, APOD, AQP3, AREG, ARHGEF2, ARMCX3,
ASNS, ASPN, ASRGL1, ATF4, ATP5PF, AUTS2, AVIL, BAD, BCAT1, BCL6, BDH2, BEX1, BEX3, BHLHE40, BIK, BNIP3, BTG1, C2CD5, C5AR1, CALM1, CARS1, CAV1, CAV2, CBS, CCDC86,
CCL2, CCPG1, CD163, CD52, CD59, CDA, CDC42, CDC50B, CDH1, CDH11, CDK4, CDKN1A, CDKN2A, CEACAM6, CEBPB, CEBPG, CEMIP, CFB, CFD, CHAC1, CHN2, CLCA2, CLDN3, CLIC3, CLIC5,
CLU, CNN1, COL11A1, COL1A1, COL5A1, COLEC12, COMP, COPA, CPD, CRABP1, CRYBG1, CSNK1A1, CSNK2B, CTDSP2, CTH, CTSK, CX3CL1, CXCL12, CYP24A1, CYP27B1, CYP4B1, CYP51A1, CYRIA, DDIT3, DDIT4,
DDX17, DEFB1, DEGS1, DEK, DES, DHCR24, DKK1, DLC1, DLG1, DLX2, DNAJB6, DNAJB9, DNAJC12, DUSP5, DUSP6, EDN1, EEF1AKMT3, EFNA1, EFNB3, EGR3, EIF2AK3, EIF2S2, EIF4B, EIF4EBP1, EIF4G1,
EMP1, ENDOD1, ENPP1, ENPP2, EPN2, EPRS1, ERBB4, F2RL1, F3, FABP5, FCGBP, FDFT1, FHL1, FKBP10, FLOT1, FMO2, FNBP1, FPR1, FZD6, GADD45B, GALNT11, GARS1, GDF15, GGH, GK,
GLRX, GNPTAB, GPR137B, GPX2, GPX3, GSDME, GSTT1, GTPBP2, GULP1, GUSBP11, H2AC6, H2AX, H2BC12L, HAX1, HDGF, HDLBP, HERPUD1, HIP1, HMGCR, HMOX1, HPGD, HSPA13, HSPA8, HSPB8, HSPH1,
IARS1, ICAM1, IDI1, IFI27, IFNGR1, IFRD1, IGFBP5, IGKV1-5, INHBE, INSIG1, IQGAP1, ITGA8, JTB, JUN, KANK1, KCNK3, KDELR2, KDELR3, KDSR, KLHDC2, KMO, KPNA2, KRT13, KRT19, KRT23,
L1CAM, LAT2, LBP, LCN2, LDLR, LDOC1, LEPR, LIMCH1, LIPC, LMO4, LOX, LRRC41, LRRC8D, LSS, LTBP3, LY96, LYZ, MAFF, MAP7, MARS1, MATN2, MBNL2, MDM2, ME1, ME2,
METTL1, METTL18, MGLL, MGP, MIA3, MICAL2, MMP14, MMP9, MOCOS, MPZL2, MSMB, MSMO1, MTHFD2, MTSS1, MXRA8, MYH11, NDN, NFKBIA, NIBAN1, NLGN4X, NME4, NOTCH2, NPR3, NPTX2, NPY1R,
NRN1, NSDHL, NUPR1, OLFML2B, OS9, PALLD, PCK2, PDE4DIP, PDLIM4, PDLIM5, PFKP, PHGDH, PKD1P1, PLAT, PLIN2, PLN, PLPP3, PLS1, PMAIP1, PRDX2, PRKAR2B, PRSS21, PRSS23, PSAT1, PSMF1,
PSPH, PTGER4, PTGS1, PTHLH, PWP2, PXDN, PYCR1, RAB11FIP1, RAMP1, RASA4, RASSF2, RCN1, RELN, RFNG, RLN1, RNF167, RPL26, RPRD2, RPS6KA1, RRS1, RTN2, S100A12, S100A14, S100A7, S100A9,
S100P, SARS1, SC5D, SCGB2A1, SCYL3, SDC2, SDC3, SDC4, SEC31A, SEL1L, SEL1L3, SERP1, SERPINA1, SERPINA5, SERPINB9, SERPINH1, SFN, SFRP1, SFRP4, SH3GLB1, SHANK2, SHMT2, SHROOM2, SLC1A4, SLC2A6,
SLC38A1, SLC3A2, SLC5A3, SLC7A11, SLC7A5, SLPI, SMC6, SMOX, SNN, SOD1, SOX4, SPATS2L, SPON1, SQLE, SRI, SRPRA, SSR1, STC1, STC2, STK17A, STK24, STT3A, STUB1, STXBP1, SVIL,
SYNM, SYT1, TACC2, TACSTD2, TARS1, TCEA1, TCN1, TFPI, TFRC, TGFBR3, TGM2, TIMP3, TKTL1, TLE4, TM4SF1, TM7SF2, TMOD1, TMPRSS2, TMT1A, TNFAIP6, TNFSF13, TNNT1, TPBG, TPD52L2, TPM1,
TPPP3, TPSAB1, TPSB2, TRIB3, TRPS1, TSC22D3, TSPAN13, TSPAN31, TSPAN7, TUBA4A, TUBB6, TXNRD1, UAP1, UCP2, UFM1, UGDH, VCL, VDAC3, VWA5A, WARS1, WDR45, WIPI1, WSB1, WWTR1, XBP1,
XIST, XPOT, YARS1, ZBED2, ZCCHC24, ZCCHC8, ZIC1, ZNF302

Set: ATM.ATR CPC003 HA1E 6H:BRD-A50737080-001-01-4:10
